CPC014 MCF7 24H-gr-109-10.0
Homo sapiens, Enrichr library LINCS L1000 Chem Pert

Set type: genes differentially expressed after treatment with a drug or compound
Resource: https://clue.io/

Up-regulated or higher (77):
- ACD (ACD shelterin complex subunit and telomerase recruitment factor)
- ACSBG1 (acyl-CoA synthetase bubblegum family member 1)
- ADH5 (alcohol dehydrogenase 5 (class III), chi polypeptide)
- AKT1 (AKT serine/threonine kinase 1)
- ANKRD34C (ankyrin repeat domain 34C)
- APIP (APAF1 interacting protein)
- ATP2B2 (ATPase plasma membrane Ca2+ transporting 2)
- ATP2C1 (ATPase secretory pathway Ca2+ transporting 1)
- BCAT2 (branched chain amino acid transaminase 2)
- CD164 (CD164 molecule)
- CDK10 (cyclin dependent kinase 10)
- CDKN2D (cyclin dependent kinase inhibitor 2D)
- CNOT6 (CCR4-NOT transcription complex subunit 6)
- COPS7B (COP9 signalosome subunit 7B)
- COPS8 (COP9 signalosome subunit 8)
- CPOX (coproporphyrinogen oxidase)
- CRIPT (CXXC repeat containing interactor of PDZ3 domain)
- CTTN (cortactin)
- DDX31 (DEAD-box helicase 31)
- DKFZP434A062 (uncharacterized LOC26102)
- DNAJB1 (DnaJ heat shock protein family (Hsp40) member B1)
- DTNA (dystrobrevin alpha)
- EAF2 (ELL associated factor 2)
- EDA2R (ectodysplasin A2 receptor)
- ERLIN1 (ER lipid raft associated 1)
- FERMT2 (FERM domain containing kindlin 2)
- GUF1 (GTP binding elongation factor GUF1)
- HAVCR1 (hepatitis A virus cellular receptor 1)
- HBS1L (HBS1 like translational GTPase)
- HSPG2 (heparan sulfate proteoglycan 2)
- HUNK (hormonally up-regulated Neu-associated kinase)
- HUS1 (HUS1 checkpoint clamp component)
- IFNA14 (interferon alpha 14)
- IFNGR1 (interferon gamma receptor 1)
- IGFBP1 (insulin like growth factor binding protein 1)
- INF2 (inverted formin 2)
- INTS3 (integrator complex subunit 3)
- IQGAP1 (IQ motif containing GTPase activating protein 1)
- ITGA2B (integrin subunit alpha 2b)
- KRT31 (keratin 31)
- MAP2K2 (mitogen-activated protein kinase kinase 2)
- MAP4K5 (mitogen-activated protein kinase kinase kinase kinase 5)
- MEIS3P1 (Meis homeobox 3 pseudogene 1)
- MTMR7 (myotubularin related protein 7)
- MYO1F (myosin IF)
- NBR1 (NBR1 autophagy cargo receptor)
- NCR3 (natural cytotoxicity triggering receptor 3)
- NPAS2 (neuronal PAS domain protein 2)
- NPEPL1 (aminopeptidase like 1)
- NQO2 (N-ribosyldihydronicotinamide:quinone dehydrogenase 2)
- PKLR (pyruvate kinase L/R)
- PLXDC1 (plexin domain containing 1)
- PLXNA1 (plexin A1)
- PNOC (prepronociceptin)
- POP4 (POP4 ribonuclease P/MRP subunit)
- POU5F1P4 (POU class 5 homeobox 1 pseudogene 4)
- PPWD1 (peptidylprolyl isomerase domain and WD repeat containing 1)
- PRR14 (proline rich 14)
- REEP4 (receptor accessory protein 4)
- REEP5 (receptor accessory protein 5)
- RFPL2 (ret finger protein like 2)
- RGS5 (regulator of G protein signaling 5)
- RPA1 (replication protein A1)
- RREB1 (ras responsive element binding protein 1)
- SLC3A2 (solute carrier family 3 member 2)
- SMC1A (structural maintenance of chromosomes 1A)
- SYNRG (synergin gamma)
- TAF6 (TATA-box binding protein associated factor 6)
- TBC1D1 (TBC1 domain family member 1)
- TG (thyroglobulin)
- TMEM106C (transmembrane protein 106C)
- TP53BP1 (tumor protein p53 binding protein 1)
- TRIM13 (tripartite motif containing 13)
- WNT7A (Wnt family member 7A)
- WSB2 (WD repeat and SOCS box containing 2)
- XIST (X inactive specific transcript)
- ZNF451 (zinc finger protein 451)

Down-regulated or lower (64):
ALDH6A1, CELA2B, ACOX1, EPAS1, IFNA2, CASP2, IKBKB, ASMT, TRAPPC11, DIMT1, DPYD, DNAH17, BRD3OS, FOXN1, DFFB, WIPF2, RAB3GAP1, AIMP2, ARHGAP35, CADM4, KYAT3, MARS1, HCG4, LSM14A, GABBR1,
ZSCAN18, GNG11, ALDOC, CD3G, DNAJC4, ARHGAP25, FBRS, APOOL, ATP6V0E1, TRAPPC6A, DNAJA2, GPR161, ATP2A3, AKR1C1, ST3GAL5, PLSCR1, GNAQ, STX1A, CD4, ATF7IP, ZSCAN2, SLC25A16, ASAH1, GRIN1, DYNLL1,
RSRP1, HAGH, DOK4, GPD2, STK10, HHEX, UTP25, BCAT1, CHIC2, DTX3, NET1, EFCAB11, PRB1, DHRS2
